Gene list: JIB04
Species: Homo sapiens
Database: Enrichr library LINCS L1000 Chem Pert Consensus Sigs
Set type: genes differentially expressed after treatment with a drug or compound
Resource: https://maayanlab.cloud/sigcom-lincs/#/Download

Up-regulated or higher (247):
NFIL3, MLF1, TJP2, HK1, SLC39A14, RALB, PFKFB3, PAX8, MT1X, INSIG1, PFKP, THBS2, CD200, STAMBP, HES1, ID2, MMP10, AKR7A2, DDIT4, KLF6, ALDOC, DLK1, FYN, CD55, KCNK1,
CENPU, CCNG2, CDK5R1, USP9Y, TNFRSF10B, MAP4K4, LCP1, PHLDA2, MT1HL1, FEM1C, KLF11, HMOX1, AGTPBP1, GLRX, COQ8A, SMURF2, PNMA2, PALLD, CA9, HOMER3, MAPK1, ME2, EGLN1, CDC42EP3, UPP1,
TUFT1, MEF2A, ADAMTS5, CDKN1A, ADA, EZH2, SNAPC1, RAB8B, PLA2G2A, KLHL24, FOS, KLF7, KLF4, GADD45B, TES, CSNK2A2, CD9, CORO1C, JUND, PNP, ZBTB18, OSBPL10, RAB20, CREB5, KDM5D,
ACTG2, IER2, IGFBP3, LSP1, MAFF, DDIT3, RPS4Y1, TMEM45A, KLF10, OXSR1, INHBA, PRKAA1, PMP22, PXDN, HDAC9, TLE1, NRGN, RAB11FIP1, RGS10, STX3, DDX3Y, BCL10, PDE2A, ETS1, GPR137B,
TNNT1, BHLHE41, PMAIP1, DERA, MYO10, SDC4, CBLB, CHIC2, GSTO1, AK4, GALNT3, CDKN1C, RRAGD, MMP1, NCAM1, HILPDA, NDRG1, SLC15A2, EGR1, EGR3, P4HA2, BANK1, SOX4, EFNA1, EIF1,
ABI1, LIPG, TNFSF4, ANKRD10, FXYD6, FHL2, LARP6, ATF3, SLC30A1, ADPRM, RAP1GAP2, AMDHD2, XBP1, CSRNP2, GNAS, EGLN3, MT1G, EMX2, GNPDA1, PPFIBP2, DEPP1, FAM162A, CCN1, WDR47, ARHGEF2,
CASP2, CSRP1, SLC1A1, SCN3A, CCDC6, TPP1, HSPA1A, INSIG2, CKB, FRY, PDGFA, RETREG1, AKAP12, ASNS, JUNB, ATP6V1D, EMP1, PPARD, KCMF1, CTH, LIMCH1, ENO2, ELL2, HAL, MT1H,
PTTG1IP, MT1M, BACH1, GADD45A, TSC22D1, MMP12, CHEK2, GCNT1, TMOD1, LOX, ATF4, EIF1AY, NUPR1, PLEKHM1, OSER1, HK2, ADAMTS1, CHI3L2, NFATC3, MXI1, DNAJB2, ALDH1A2, NUP58, DNTT, AHNAK2,
RHOB, MICAL2, DCTD, ING1, MELK, ARPP19, TNFRSF12A, ST6GALNAC5, DUSP5, ZNF654, SERTAD2, TOR4A, FN1, FLNB, PRUNE2, TTN, UAP1L1, BNIP3, FSTL1, MT2A, KDM3A, P4HA1, CRYAB, RIOK3, SERPINE1,
MT1F, BHLHE40, MT1E, RNMT, CSGALNACT2, PDK1, ADM, EGFR, ISG20, CAPG, ZNF274, TUBB6, SSR3, DENND5A, NPC1, HSPA6, PPP1R15A, ACKR3, CLDN3, SDC2, VLDLR, JPT1

Down-regulated or lower (244):
A2M, ABCA8, ABHD14A, ACP6, ACSL5, ADAMDEC1, ADIPOQ, ADIRF, AGTR1, AKR1B10, AKR1C1, AKR1C2, AKR1C3, ALDH1A1, ALDH3A1, ALDH5A1, ANPEP, ANXA1, AP5M1, APRT, AQP3, ATP5MC1, ATP6V1B1, AZGP1, BCLAF1,
C3, CA12, CALML3, CCDC69, CCL19, CCL20, CCL4, CCL5, CCNB1, CD38, CD96, CDC20, CDC25B, CEACAM5, CEACAM6, CELSR1, CENPB, CERK, CFB, CHMP4A, CLC, COA3, COL4A5, COL5A2, CPA3,
CPB1, CPM, CST1, CST7, CSTA, CTPS1, CTSC, CXCL12, CXCL2, CXCL3, CYB5A, CYBA, CYP24A1, CYP39A1, CYP4B1, DCXR, DDX3X, DEFA5, DHRS3, DIMT1, DLD, DMXL1, DNAAF2, DPH2, DPY19L1,
DUSP4, DYNLT3, ECH1, EMP2, EPHX1, ERBB2, ERBB3, ESR1, FASN, FBLN1, FCER1A, FGFR3, FKBP11, FXYD3, FZD2, G0S2, G3BP1, GALC, GCLC, GGH, GLCE, GNLY, GPATCH8, GPD1L, GRIA2,
GZMA, GZMB, HACD2, HDAC6, HERC2, HERC6, HLA-DPA1, HMGB3, HMGCR, HMGCS2, HMGN5, HNMT, HNRNPA2B1, HNRNPAB, HOXB2, HPGD, HSD11B2, ID1, IFNG, IGFBP4, IL1B, IL7R, IRS1, ITGAV, KANK1,
KIF20A, KLRB1, KRT13, KRT14, KRT15, KRT6A, LAMB1, LAMB2, LCN2, LGALS3BP, LIPA, LUM, LYN, LYPD3, MAGEA3, MAGEA4, MAGED1, MARCKS, MCCC2, MDN1, MGP, MINPP1, MOK, MRPL12, MRPS28,
MSLN, MTRR, MX2, MYBL1, MYH10, NAT1, NCAPD2, NDUFS6, NEFH, NELL2, NME3, NOP16, NOTCH3, NPY1R, NQO1, NR2F1, NTS, OAS3, OIP5, OLFM4, OLFML3, PACSIN3, PBX1, PCCB, PDE4A,
PDE4D, PDGFD, PDZK1IP1, PILRB, PIR, PLBD1, PLK1, POLE2, POLR3E, PRKAR2B, PRKCI, PSME3, PTGER3, PTGS2, PTPN13, QPCT, RADX, RALGAPA1, RFX5, RGCC, RGS5, ROBO1, RRS1, S100A8, S100B,
SERPINA1, SERPINB9, SFN, SGK1, SLC25A6, SLC26A2, SLC39A6, SLC6A14, SMC1A, SPRR1B, SPRR3, SRM, STAT4, STEAP1, TAPBP, TARDBP, TARP, TATDN2, TCN1, TECR, THAP11, THBS1, TLK2, TM7SF3, TMEM50A,
TMT1A, TMX1, TMX4, TNFRSF21, TNFRSF25, TRIM29, TSEN2, TUFM, TWIST1, UBE2G2, UBE3C, UCHL1, USP7, WDR3, WNT5A, XCL1, ZMPSTE24, ZNF512B, ZSCAN31
